Organism: Homo sapiens
Source: Harmonizome dataset Sci-Plex Drug Perturbation Signatures
Set type: drug perturbation
Association: gene-drug perturbation associations by differential expression of gene following drug perturbation
Measurement: gene expression by RNA-seq

Increased expression (500):
SLC25A37, HBG1, TIMP1, TLK1, KIF13A, UBR4, PRKCA, TFDP2, MED15, PRKCB, SLC5A3, LRBA, RFWD3, CALU, AGO2, CCNY, P4HA1, RNF24, FAM178B, NUP153, KDM4B, PSME4, KMT2A, THOC2, CLASP2,
NSD3, SEC31A, CDKAL1, VPS13B, ZDHHC17, LYN, SCAI, ZMYM4, CHD9, GRB2, SIK3, PCSK6, ACTN4, HSP90AB1, RPL37A, TLN1, CDK6, MARCHF3, ARID4B, ZNF846, CAPZB, ADAM17, RPS8, UBXN7, TAC4,
ASAP1, ERBIN, KLHDC10, PDIA3, ENPP3, PLEC, ATP2A2, RAB1A, KIF1B, USP20, TTC17, DSCAM, CAPZA2, CAMKMT, VIM, CDC73, AKAP9, MAML2, ATP1B3, DCAF7, HIBCH, FAM222B, DLG1, LTBP1, HDGF,
CCDC18, PGPEP1, PIK3CB, TBC1D5, GPC5, COP1, TNFRSF1B, STRN, TMEM120B, PCNT, ZNF431, RNF168, ADIPOR2, ZRANB3, PPP1R9B, ACYP2, SCG3, MAP2K1, HIPK2, DMD, ORAI2, SRPK2, RAPGEF1, CD44, TANGO2,
RPL32, CALR, HELZ, SPRED2, SCAF11, GOLGB1, CDC14A, RBMX, S100PBP, BCLAF1, SLC2A3, ADAMTS14, LNPK, PIP5K1B, COMT, TSPAN5, GDF15, MYO1D, RSRP1, EIF3A, ZHX3, OXNAD1, FAM120B, TSPAN14, TM9SF4,
MICU1, RAB22A, DYM, USP15, ORC3, PRIM2, LRPPRC, BICD2, ENSA, GABRG3, CDC45, RNF213, CNNM2, CNTNAP2, MCM3AP, BTNL9, KYAT1, GATA2, CA8, RPS4X, LMO2, LIMS1, CELF1, MCM8, ISG20L2,
LOC112694756, NF1, STX12, ATM, SLC35F5, UNC13D, TXNDC12, CEP192, ZNF791, SPIRE1, ZBTB38, ITSN1, SREBF2, CHCHD2, EPS15, CHD7, FARS2, ARHGEF2, TNIK, KIAA0319L, TLE5, CAVIN1, MUSK, ST7L, ANGPTL4,
NBAS, ETNK1, SEPTIN11, NEDD4L, LONP2, ZYG11B, DHRS3, TUBA1B, TIMM23B, ALDH1A2, TBL1X, BRIP1, STAT5B, ARHGEF6, FBXL4, RILPL1, RPS29, DOT1L, AARS1, BSG, POU2F1, ZKSCAN1, AKAP12, MCAM, SPTBN1,
TXNL4A, KLHDC4, MYH10, OSBP, USP14, BICD1, MAD1L1, ANAPC16, FNDC3A, NDUFV3, ZBTB43, YWHAE, RACK1, GDE1, TMSB10, SLC25A25, LEPROT, GALNT2, ALKBH5, COMMD1, UBE3A, ZBTB7A, TRAP1, PSPH, CLEC16A,
OIP5, RDH11, LTN1, ACTN1, NR2F2, RTN4, MAP4K5, SECISBP2L, MICAL2, ASH1L, CHST11, BCAP29, MAP2K5, PCBP2, TMCO1, STON2, ATF5, CCT4, IKZF1, SHQ1, RAI14, SLCO2B1, ZNF407, DAG1, ARHGEF11,
TPX2, SFTPA2, STAU1, RPS9, GALNT5, SRSF4, FAM193A, GMCL1, RCC2, SELENOF, CSTF3, KAZN, SFI1, LAMP1, BRD4, ADAM10, TYK2, MGAT5, C6orf89, LCORL, CTSD, RABEP1, LY6E, CEP95, E2F3,
EPM2AIP1, SMC3, FCHSD2, HERC1, IFNAR1, PHKB, SH3GLB1, SRGN, DYRK1A, PHGDH, MAN1A1, GON4L, CCDC138, ADARB1, MTHFD1L, NKTR, PHAX, UBE2D2, WSB1, BBS4, SRFBP1, RPS17, RHAG, PPIB, RB1CC1,
GAPVD1, SLC35E2B, RPS2, NRXN3, THAP12, ANKRD17, IQGAP1, KPNA4, ZNF800, COX6B1, PRKAG1, PPP1R10, HECTD1, PPM1E, WT1, PMEPA1, SYNCRIP, UBXN4, PCMT1, EDEM3, ACTR3, TTC7A, MED24, RALY, DCHS2,
SRRM1, AGPAT4, NUMA1, ELOF1, GLMN, CTSB, BAG1, CAPZA1, ACSL3, PHLPP2, ADGRB3, LDHA, ZNF714, SLC40A1, DHX9, DYNC1H1, ADNP2, NSUN4, PRDM2, CENPO, BIRC5, SEC24D, DLG5, TANGO6, PDIA6,
VPS39, NR1H2, ABCB10, TJP2, DROSHA, ITPR1, IL40, FAM91A1, KRT8, PSMD13, ENKUR, STX17, EPHX2, ZNF236, MXI1, ANKS1A, ST6GAL1, ATAD2, SLC38A6, R3HDM2, ATG7, HSPA5, DDIT4, SNX9, ZC3H6,
GRB10, MARF1, FOXRED1, NSD2, RPL7L1, TACC1, DEPDC5, RBFOX2, UBE2K, DCTN2, IRF2BP2, PDIA5, DNM2, RPS12, AKR1A1, EXOC6, RPL27, KIAA0586, CCT7, SLC20A2, CANX, WARS1, PPCDC, RPL3, ST3GAL2,
KCNQ5, ANK3, SEPTIN7, THRAP3, IL6ST, TMEM108, MAPKBP1, NFE2L2, NSMCE2, PKP4, RPS6KA5, CUEDC1, MSI2, TET2, CTR9, BUB1, TP63, CCDC88A, BMPR2, AGK, ELOVL6, LMAN1, ATRN, ZNF609, TCF7L2,
SLC17A5, RNF170, CTNNA1, SLC12A6, STX3, HDAC4, LPXN, RPS20, USP3, RNF217, SH2B3, LUC7L, ARHGAP6, ISYNA1, CD59, ICE1, SDHB, BLZF1, CDKL1, BPTF, CLTCL1, CNST, RPS10, TULP4, PFN1,
COPB2, PCGF5, LRRC57, PCCA, PABIR2, RTN3, PI4KA, UBE2R2, AP1S2, OARD1, ADGRE5, H2AZ2, TUT4, CLIC4, SMIM44, SERTAD2, SGO2, FEZ2, UBC, GOLT1A, CDK13, SNX14, HADHB, ATXN3, DHCR7,
PDLIM7, HERPUD2, PRPF40A, RPRD2, PTPRJ, PRPSAP1, TMOD1, DAND5, RPL13A, SUPT3H, SACK1A, ASXL1, ERMP1, IGBP1, ELAPOR2, SUMF1, EEF1D, KEL, PTK2B, SWI5, RAB5A, UBALD1, PRKCI, MTF2, SAMD4A

Decreased expression (500):
PRRC2C, PICALM, GSE1, HP1BP3, CALN1, RPL15, DIAPH1, LMBR1, NFATC3, MAP4, ARL15, RABGAP1L, SEC11A, ARID1B, LDLR, XPR1, PHACTR4, GNB1, COG5, KHSRP, TAF15, GART, ABL1, GNPDA1, IARS1,
PUM1, WDR33, MBNL1, IGF2BP3, BCAT1, CENPE, RHOBTB3, TNKS, DDX56, SPIDR, TOP1, RC3H1, MAPK1, DMXL1, PDE3B, CNKSR3, RAPGEF2, TPR, NR6A1, FAF1, STAT3, PUS7, PITRM1, GFOD1, SETD5,
SETD2, TENT2, AK1, ZC3HAV1, NOL4L, ILRUN, PTP4A2, SMYD3, RBM39, VMP1, TYW1, DCAF10, XRCC2, ANKRD11, HNRNPF, MPHOSPH9, DIP2B, SSH2, PDS5A, CERT1, EIF2B3, TUBB, PTPRA, RAB7A, PTH2R,
FBXL13, TMEM131L, GAB2, TIAM2, SUCO, KAT6A, CDC42BPA, ARHGAP18, PHC3, USP32, RNGTT, NEK1, MMAB, NDUFS4, RAB28, SCFD2, MAPKAP1, SIPA1L3, WAC, COA1, MEIS2, FOXK2, URB1, ZNF83, SCD,
CTDSPL2, HSP90AA1, KIF20B, SLC38A1, ZNF106, NAA15, FER, HUWE1, SLMAP, ESCO1, MTX2, RNF115, URI1, TNPO2, CREB1, STRN3, ETFA, KMT2E, HNRNPC, PARN, SKIC3, UBE3C, SORCS1, TNPO1, CCAR1,
SEMA4B, MBNL2, ABHD5, SMARCC1, SMARCA4, RAB11FIP1, AGAP3, AFDN, UBR1, RORA, GSK3B, TOX4, NACA, ASPH, SPPL3, RBM15, LRRFIP1, MAP3K4, ACBD6, MAN1A2, AGO1, RICTOR, TEX2, VCP, PKIB,
ESYT2, TAB2, RAB6A, PTPN7, PPM1F, RPL22, ENO1, HECTD4, GIPR, RBM28, ATF7IP2, SERBP1, CCDC91, PARD3B, TRAPPC10, R3HDM1, MVD, MED13L, RFX7, DDX46, ZFPM2, CASK, UBA6, MINDY3, GTF2E2,
CUX1, MKLN1, TSEN2, ZC3H13, MYB, FHIT, MICAL3, ELOVL5, SCMH1, LARP4B, HEATR1, TRAPPC12, CEMIP2, NFX1, FOXK1, KDM3B, JARID2, HSP90B1, CPED1, DNAJC5, HOMER1, XRCC5, PIP4K2A, BMP2K, MRPL13,
KLHL8, CBL, ANK1, MTIF2, BCKDHB, SMAP2, TCF3, IPO7, TRAK1, NLK, MGA, CENPP, MRTO4, HBG2, DNAJC2, ZMYND8, MAP4K4, TNRC18, SNRPD2, PRAME, MLLT10, OS9, TCAF1, SAMSN1, RUVBL2,
RUNX1, HNRNPH1, HS3ST3A1, FBXO42, DFFA, ABHD2, RSBN1L, MTMR3, CDK17, SND1, SRSF3, CYCS, DCAF6, CYRIB, BRWD1, ANKIB1, UBE2V2, CEP350, ICE2, MSN, SENP7, PELI1, GK5, LRP8, HLTF,
PPM1D, LBR, CHKA, RPL38, PSMA1, CASP8AP2, SNRNP40, PTGES3, USP49, KIF21A, EVI5, TXLNG, CAPN1, ITSN2, GPBP1L1, ADGRV1, NOP58, FASTKD1, KARS1, CSNK1G2, HIBADH, GCLM, KCTD20, FBXL17, LIMA1,
PAAF1, RBM10, SPPL2A, TFCP2, ITFG1, NDUFV1, SLC7A1, BCR, NRDC, FAU, STAU2, WAPL, DBT, ARFGEF2, RAB8B, DLK1, WDR44, SMC5, SKP1, PTBP3, PGRMC2, KMT2D, FARSA, SMC1A, SHLD2,
PHLPP1, DDX17, AHDC1, ITCH, PTGFRN, PIGU, NLN, KCMF1, PTK2, HNRNPUL1, SCYL2, SAFB, SPOP, CPEB1, CEP57, RPS19, ARHGAP35, GPBP1, YARS1, ATXN7, DHRS7B, TPI1, MKNK2, TCF12, SYAP1,
PDLIM5, PRKCQ, RPS5, SLC7A6, ZNF292, PABPC4, POU6F2, ANKRD28, MAPRE2, PPP2R5C, SLC25A33, KIF18B, SMARCAD1, NUP98, SLC25A42, LONRF3, CRTC3, KIF14, GNL2, PSMD11, HIF1A, APBA2, SLC10A7, DGKZ, UBAC1,
KATNBL1, PACSIN2, NIPAL3, VCL, AIG1, DBF4B, POLK, STARD4, GLG1, SLC2A1, DBF4, IWS1, GFOD2, DENND4A, UBXN2A, UPF3A, SPTA1, ASPM, RAP1A, TOP3A, NAA50, SMG1, PPP3CC, MYO9B, CCDC137,
CCT3, INTS6L, ATG5, KDM4A, RANBP10, SLK, CORO1B, UTRN, MARCHF6, CMSS1, BZW2, NCOA1, CSDE1, CREG1, XPO5, CRTC1, DDX54, SPG11, EXOC6B, RPS11, UBTF, MCM7, PPFIA1, APTX, NFIA,
SLC25A2, CERS6, ZNF175, MAP3K5, JAK1, FUT8, COA7, TEX10, SAFB2, TMEM50B, EPB41, SCARB1, POLH, HADHA, HERC2, PDCD6IP, GALM, YWHAQ, RHOH, EMSY, CAB39, CDCA8, BIRC6, RBM41, SRPK1,
ZNF586, MAST2, IGF2BP1, ALMS1, SLC33A1, WWP2, POM121, KPNB1, DOCK11, ARMC1, CCS, LCLAT1, MACF1, CLPX, GNPTAB, SATB2, DNTTIP2, DDX10, ATAD3B, AXIN1, ZC3H4, TENT4A, SLC7A11, ZZZ3, LRRFIP2,
MRI1, NUSAP1, PLOD1, CHD1L, GRSF1, FLNB, SPATA17, FOXJ3, STK4, KNOP1, PSMD1, ZDHHC3, KDM1A, HMMR, GSTO1, PCGF3, EIPR1, CYFIP1, HNRNPR, PDPK1, UBE4B, JMJD1C, TES, TXNL1, ABI1,
AVL9, ZNF212, NCOR1, VAPB, DMTF1, P4HB, SLC6A6, SRRM2, SEPTIN9, FNDC3B, SNRPD3, LPIN2, RAI1, FN1, RABEPK, RPS23, MFHAS1, ARMC8, WDR27, LIN9, LPCAT3, AKIRIN2, SRGAP2, EIF3E, ACSF3

Gene set: K562_SGI-1776 free base_10nM_24h
SGI-1776 free base 10nM perturbation in K562 cell line at 24h timepoint (Sci-Plex)
